Set: Genes Up-Regulated In Mural Cells Of zQ175DN Vs WT PMID32681824
Species: Mus musculus
Database: Enrichr library HDSigDB Mouse 2021
Study: PMID:32681824
Set type: gene signatures collected for Huntington's disease research
Resource: https://www.hdinhd.org/

Genes (162):
Bcas3 Sparcl1 Lrrc4c Grin2a Synrg Csmd1 Fam168b Ndrg4 Myo5a Grid2 Ehbp1 Ypel2 Kirrel3 Cntn1 Ralyl Grm5 Acbd5 Grina Setd5 U2surp Ankrd12 Il1rapl1 Reps1 Rbm5 Hip1
Atxn10 Foxp1 Csmd3 Akap6 Fry Ppm1e Farp1 Dym Gtf2i Nlk Erc2 Negr1 Syne1 Smg6 Gucy1a1 Kcnip4 Ttc14 Cacna1c Mpp7 Adgrl3 Rbfox1 Eif4g3 Stxbp5l Nrxn3 Rprd1a
Nalcn Atrx Apba1 Rgs7bp mt-Nd4 Celf2 Sgcz Ppp2r3a Lims1 Nrg1 Prrc2b Cadm2 C2cd5 Kcnma1 Dock4 Rab12 Atp2c1 Cntn4 Med12l Lrp1b Cd2ap Pcsk2 Robo1 Cdh18 Dlg2
Tenm3 Gria1 Cacna1e Crtc3 Dgki Pcdh9 Arid5b Nbeal1 Cdh2 Rora Sntb1 Stag1 Grik2 Ankhd1 Gabrb2 Pcca Frmpd4 Ank2 Wasf2 Ppp3ca Dcc Mpped2 Ogt Top1 Ncoa2
Galnt13 Esyt2 Samd12 Frmd4a Zeb1 Itsn2 Ptprd Daam1 Polb Epb41l2 Ubn2 Nkain2 Tenm2 Pbx3 Abi2 Serpini1 Nlgn1 Cadm1 Tanc2 Ncam2 Stk39 Hmg20a Fgf14 Nrxn1 Ubr5
Wls Lama2 Kalrn Kcnd2 Atp8a2 Marf1 Hipk3 Phactr1 Ptpn4 Cdh8 Dock6 Spata7 Ddit4l Large1 Ctnnd2 Itpr2 Nrg3 St6gal1 Pan3 mt-Atp6 Rbfox2 Rims2 Kcnq5 Robo2 Rims1
Ppp6r2 Cacnb2 Igf1r Slc4a4 Ank3 Gabrg3 Kif5b Lrrtm4 Ano4 Akt3 Epha6 Rlf
